Gene set: CERT1
Species: Homo sapiens
Database: Harmonizome dataset CM4AI KOLF21J CRISPRi Gene Perturbation Atlas
Description: ceramide transporter 1 (NCBI Entrez Gene Database, 10087)
Set type: gene perturbation
Association: gene-gene perturbation associations by differential expression of gene A following perturbation of gene B
Measurement: gene expression by RNA-seq

Increased expression (294):
PROKR1, SLC15A5, CSMD3, CD300A, TCL1A, ASB10, TNFSF10, KCNMB1, FBLN5, ARSA, BRINP3, MKX, B3GALT2, NLRP10, DCDC2, NME8, ALOX15, SLC46A2, SPINK6, SLC16A11, MUC6, CD160, TMEM240, TNNI2, NOXO1,
SERPINE1, PNMA3, ERN2, AZGP1, MOGAT3, KHDC3L, LDHC, ASNS, TPPP, RTP1, SERTM1, EVPL, CHRNA10, TRIB3, NPB, VENTX, PFKFB3, FAT4, EYA4, TMC2, RAC2, OXCT2, CD69, OCSTAMP, TMEM82,
SYCE3, TCP11, S100A2, NPIPA2, HEPHL1, CRYGS, VSTM2A, ATOH1, MPO, NFE2, DNAJC5G, SPMIP11, GPR34, TRIM38, PROZ, RAB36, XKR3, REP15, TBX10, GATA1, FAM107A, FAM133A, GDF6, MGLL, SPAG4,
ZNF527, FKBP2, SPATA31H1, CSP2, LINC02762, LOC122526780, AKAIN1, CFAP206, MPIG6B, H4C2, SPACA9, DNAI7, TSPOAP1, MT3, PANK4, C6, CASP10, CCIN, RS1, NKX3-1, ERAS, TAS2R31, MAP3K6, KLHL34, XPNPEP2,
SIX1, RNF17, CD274, INHBA, MYBPHL, LTBP2, SNX22, PRRT4, PDE1B, RSPH14, GDF15, HAPLN1, HAP1, CATSPER4, CKM, GLYCTK, PEX12, THPO, CCR6, TSGA10IP, GRHL3, CEACAM19, ZNF547, OLFML1, PLET1,
CD53, POU2AF1, CAGE1, ENTPD2, DRD3, DRD4, PCDHGA7, MUC19, TIGD2, PKHD1L1, DPRX, CMTM1, FNDC1, FNDC9, BRDT, SMKR1, CT55, OR56A3, EDN3, DQX1, RSPH10B2, PIH1D2, SERPINA5, IL1A, IDI2,
CLEC4A, CD247, ORM2, SNRPD2, PCDHAC1, MEIS1, AHRR, IL27, ABI3, ADAM12, UBXN10, GPR61, GPR68, CDK20, CNGB3, COL6A5, MLIP, ZNF843, NEIL1, ANKRD53, CDH17, CCDC175, HNMT, INPP1, CCDC177,
HSF5, MAEL, EIF3CL, OR2H2, IQSEC3, SNTN, FOXB2, OTX1, CACNG6, PATE2, TNMD, NLRP9, ZNF404, PIK3C2G, CYP4Z1, SLCO1C1, AK8, TGM6, GREM1, CASR, NTNG2, RUFY4, ANGPTL6, OXER1, DCST2,
EFCAB12, APOA1, NELL1, SHOX, KANK3, PARP9, FLT1, CNPY2, PHB2, RPS18, GPRIN3, PILRA, FAM151B, CLN5, NUP210, BCAS4, OS9, DNAJC18, IGSF5, DNAJC17, MAGI2, PABPC4, SLC39A13, KRTDAP, PPM1M,
F11R, WDR86, SLC30A6, PAH, TMEM278, RIPK4, NFATC2IP, SELENOT, PIGC, CDH12, ZNF200, AMOT, PRIMA1, SLC4A3, NIFK, SCN8A, CERS2, SCAF1, SPDYE17, CFAP52, TINCR, PNMT, GAS1, WWP2, NFE2L2,
PCNX1, GSK3A, SHMT2, PCMT1, KPNA5, HNRNPA3, SESN2, MICAL1, PSMF1, KDM5C, RPLP1, NUDC, KMT5B, C1orf198, UBXN4, ZFYVE26, HLA-DOA, EML3, ETV6, KDM4D, KIAA0040, DDX1, SPATS2, TRIM52, RPRD1B,
CHRM3, ZNF654, CDC40, GYG1, GATD1, ATP5IF1, FAM168A, RAPGEF2, FHOD3, PGAP6, VDAC2, DCTN3, TYW1, FHDC1, SLC7A8, CDCA7, RHOBTB3, ZFYVE1, SRXN1

Decreased expression (157):
CERT1 L1CAM TGFBR3L CLIC6 TRIM61 PDIK1L ST6GALNAC4 LIX1L RDH14 SMYD2 ZNF154 COL28A1 FOXL2 ZNF175 BFSP1 SLC10A1 ZXDB RASSF6 NR4A2 CCK PIWIL2 PROKR2 FUT4 SGK2 PER2
PLEKHB1 FAM86B2 SHD CD1D FBRS CDH6 MAPK8IP2 LHCGR CLEC2L MAPT ART3 HSD17B8 GLIPR1 PCDHGA1 CCNP RHBDL1 AVIL SLC25A30 H3C4 C1orf202 DUSP1 BST1 TMEM74B SPTBN5 EBF4
ACOX2 ARHGAP24 MIEF2 ZSCAN31 PP2D1 C6orf132 EPHA4 IL1RAP CHST10 ODAD3 KLHL7 TENT5A CABLES2 LEFTY2 KCTD15 RYR3 OSGIN2 MAN1B1 CDS2 POLK YPEL2 RABL6 RBBP4 CHD1 ARHGAP1
GCN1 STX1A ERAP1 SLC29A4 AKR1E2 FAM81A CD72 KDM8 SFR1 GLI3 TANK CCDC86 SPATA6L ZNF883 FOSL1 KPTN GABRG3 GNB3 NLRX1 CCDC120 ZC2HC1C CDYL2 SNRPA PLEKHG4B PDCD4
VOPP1 SLX4 CAPZA2 RALGPS2 ZMAT2 NHLRC2 PIH1D1 TMEM43 HSPBAP1 ZFAND4 EXOC2 CBX1 TMEM181 ABHD4 PCDHA9 ERCC4 ZBTB21 MALSU1 IGF2BP1 PRKAR1A RDM1 POU2AF3 ATP8B3 ATP5MC1 HMGN5
GCNA FAM217A MFSD2B GZF1 PORCN HAVCR2 RAD21 ZPR1 ATP8A2 POU3F1 METAP1D RAB2B SS18 ARL8B PROCR PMF1 BIVM CRYL1 WDR47 C3orf38 AP1B1 SYT11 MTFR2 PYGB NUCB1
GLRX5 ANKS6 PRKAA2 SRPRA SLC10A3 SHC3 CCPG1
